SDCBP
Homo sapiens, Harmonizome dataset CM4AI KOLF21J CRISPRi Gene Perturbation Atlas

syndecan binding protein (syntenin). The protein encoded by this gene was initially identified as a molecule linking syndecan-mediated signaling to the cytoskeleton. The syntenin protein contains tandemly repeated PDZ domains that bind the cytoplasmic, C-terminal domains of a variety of transmembrane proteins. This protein may also affect cytoskeletal-membrane organization, cell adhesion, protein trafficking, and the activation of transcription factors. The protein is primarily localized to membrane-associated adherens junctions and focal adhesions but is also found at the endoplasmic reticulum and nucleus. Alternative splicing results in multiple transcript variants encoding different isoforms. [provided by RefSeq, Jul 2008] (NCBI Entrez Gene Database, 6386)

Set type: gene perturbation
Association: gene-gene perturbation associations by differential expression of gene A following perturbation of gene B
Measurement: gene expression by RNA-seq

Increased expression (229):
LAPTM5, ZFP57, RAX, PKP3, RIMBP2, SIRPB1, CCL5, PDE7B, ASB14, SSTR3, AKR1C2, HCRTR1, SDR9C7, INHBC, PDE6A, SLC5A8, C1orf53, CHRND, MS4A4E, GPR55, ROBO4, NPPB, CIITA, KCNMB1, CRYGB,
CLEC14A, CHRNB3, OIT3, NMUR1, NR4A3, FLOT2, PCDHGA12, OR6B1, HBB, LONRF3, SCGB3A1, ALPK2, BIRC7, ADAMTSL5, GNAT3, C1orf146, OCM2, OR7A17, F2, KIF2B, MS4A12, SIX3, CSNK2A2IP, BNC1, OTOR,
WDR64, PROC, ASB5, DOK2, LY6K, KCND3, CSAG1, GPR35, LTB4R2, TYROBP, LOC114841035, ADAMTSL4-AS2, H4C14, ATP23, H3-5, SFTPA2, DDC, PTH1R, PCDHGA9, GDF7, PNPLA1, VSX2, ITK, IRF7, PCDHB12,
ACOT1, PVRIG, DNMT3L, CPNE6, FPR1, TFEC, PGC, KCNT1, TAS1R1, VCX3A, C7, CEP57L1, GTSF1, RGS22, ATP2B3, S100P, LSP1, HBA2, APOC2, TMEM132D, LRRC46, FNDC8, IL17REL, APOB, DLX3,
PCDHGA3, TIGIT, UBXN10, NCR3, TCF21, SLFN12L, MCTP1, FZD9, CSF1R, CSF3R, HBE1, MR1, RAD21L1, ALDH3B1, HTR1E, TRIM55, PKDREJ, TEKT2, FAM177B, PRPH, KLF1, LRRC15, ITGB2, EHF, TPPP2,
GP5, ACSBG2, OR56A4, SLC13A2, CYP2D6, KLHL13, KIF19, LRRC31, RNF148, CYP3A43, HEPACAM, C11orf91, OPALIN, MB, KCTD4, GPRC5D, GJC2, NKPD1, RP1, OR52N4, GCSAML, LPO, MBOAT4, LRRC38, PCDHAC2,
POTEJ, TBC1D28, POTEC, GH2, PSORS1C1, KCNA1, WFDC10A, SERPINB3, GCM2, C4orf33, ABCD2, C17orf100, FGF17, TGM4, SLC68A1, OCA2, B3GNT4, KCTD14, ALDH1A2, PTPRO, RASGEF1C, ENGASE, FASTKD2, LIAT1, PTPRN2,
POU3F1, BAIAP3, H2BC14, NDN, SYVN1, CHMP5, RNFT2, NCK2, PDF, NLRP14, TMEM59L, MELTF, ORC6, ZBTB45, PCGF2, BUD31, MAP3K3, RAB3A, NR1I3, PMVK, SMC5, CENPQ, RPL39L, INO80C, GRM5,
AK5, LAT, FBXO31, UBE4A, SNX6, WDR62, DOCK7, OSBPL6, TMEM160, IGSF6, IHO1, C3orf18, ZAN, SPATA9, NSMCE4A, FAHD2A, SEMA4G, SLC6A16, ZNF697, BCAT2, SPRY1, RRP8, TEX261, NICOL1, MAP3K12,
VIPR1, QSOX1, B4GALNT4, MYO6

Decreased expression (114):
UBA7, CTAGE9, MRLN, ZNF365, WEE2, COL7A1, STMND1, FADS6, GGN, ATOH8, LMO2, CHTF8, SDCBP, FRMD1, RNASEL, GUCY2F, ASCC2, NPFFR1, GARIN1A, TMEM272, OTOA, MUC16, LOC124904542, HCK, INCA1,
NPIPB7, BST1, ZNF773, INSYN1, PTAFR, APOBEC2, RPL27A, TRNAU1AP, ANO9, NTS, NKAPD1, FEN1, PTGES, STAT4, FARP1, JTB, DEPDC5, KIAA1549L, ZNF582, ZNF619, PKMYT1, GPR161, NUP50, RAB5A, PERP,
PTPN11, HTATSF1, RAF1, ARIH1, ZNF140, STAR, OR6A2, FOXL2NB, RBM38, C1GALT1, OXCT2, CXXC5, MTBP, CALN1, EMC9, ALKBH1, DDX31, LOXL3, ANPEP, NTF4, RBKS, SNRPB2, PRMT7, METTL17, FLT4,
DLEC1, DOCK10, OPHN1, TRAPPC2L, CHD3, SLC47A1, FABP7, RFC4, FAT4, INPP4A, PSMD11, DUSP22, STAC2, LIN37, ING4, MAGEA4, NSMCE3, MIDEAS, M1AP, MIER3, UBE2D1, CCDC192, CENPU, CALR, TERF1,
AUTS2, IL1RAP, SDK1, KPTN, CD151, SLC4A3, ANKDD1B, ZNF385D, DTL, GUF1, WDR35, AVEN, PPP3CB, CCNP
